Gene list: LJP007 A549 24H-BIX-02189-10
Species: Homo sapiens
Database: Enrichr library LINCS L1000 Chem Pert
Set type: genes differentially expressed after treatment with a drug or compound
Resource: https://clue.io/

Up-regulated or higher (13):
SLC12A2, CYFIP2, IRS2, CALB1, SYBU, FASN, LSS, CSTA, IDI1, INSIG1, HMGCS1, EBP, ASS1

Down-regulated or lower (3):
ID3, ID1, CCL5
